Gene set: CPC010 MCF7 24H-BRD-K74980345-10.0
Species: Homo sapiens
Database: Enrichr library LINCS L1000 Chem Pert
Set type: genes differentially expressed after treatment with a drug or compound
Resource: https://clue.io/

Up-regulated or higher (64):
- ABCA5 (ATP binding cassette subfamily A member 5)
- ABCA6 (ATP binding cassette subfamily A member 6)
- ACRV1 (acrosomal vesicle protein 1)
- ACTG1 (actin gamma 1)
- ADA (adenosine deaminase)
- ADAR (adenosine deaminase RNA specific)
- ADH5 (alcohol dehydrogenase 5 (class III), chi polypeptide)
- ALDH3A2 (aldehyde dehydrogenase 3 family member A2)
- ALG12 (ALG12 alpha-1,6-mannosyltransferase)
- AP1S1 (adaptor related protein complex 1 subunit sigma 1)
- APBB2 (amyloid beta precursor protein binding family B member 2)
- APC2 (APC regulator of Wnt signaling pathway 2)
- ARID5B (AT-rich interaction domain 5B)
- ASCC3 (activating signal cointegrator 1 complex subunit 3)
- ASRGL1 (asparaginase and isoaspartyl peptidase 1)
- ATP2B1 (ATPase plasma membrane Ca2+ transporting 1)
- BHLHE40 (basic helix-loop-helix family member e40)
- BNC2 (basonuclin zinc finger protein 2)
- BTF3P11 (basic transcription factor 3 pseudogene 11)
- C2CD5 (C2 calcium dependent domain containing 5)
- CAPRIN1 (cell cycle associated protein 1)
- CCR9 (C-C motif chemokine receptor 9)
- CD3E (CD3 epsilon subunit of T-cell receptor complex)
- CDHR1 (cadherin related family member 1)
- CDK5R1 (cyclin dependent kinase 5 regulatory subunit 1)
- COL8A1 (collagen type VIII alpha 1 chain)
- COPZ2 (coat protein complex I subunit zeta 2)
- CREB1 (cAMP responsive element binding protein 1)
- CYP2W1 (cytochrome P450 family 2 subfamily W member 1)
- DCAF10 (DDB1 and CUL4 associated factor 10)
- DPT (dermatopontin)
- DRD2 (dopamine receptor D2)
- DYNC2LI1 (dynein cytoplasmic 2 light intermediate chain 1)
- EPB41L1 (erythrocyte membrane protein band 4.1 like 1)
- ERLIN1 (ER lipid raft associated 1)
- FGA (fibrinogen alpha chain)
- FLJ42627 (uncharacterized LOC645644)
- FOXC2 (forkhead box C2)
- GART (phosphoribosylglycinamide formyltransferase, phosphoribosylglycinamide synthetase, phosphoribosylaminoimidazole synthetase)
- GJB5 (gap junction protein beta 5)
- GRID2 (glutamate ionotropic receptor delta type subunit 2)
- HSPH1 (heat shock protein family H (Hsp110) member 1)
- IGHM (immunoglobulin heavy constant mu)
- ITGAE (integrin subunit alpha E)
- LPGAT1 (lysophosphatidylglycerol acyltransferase 1)
- MPC1 (mitochondrial pyruvate carrier 1)
- NCK2 (NCK adaptor protein 2)
- NTRK2 (neurotrophic receptor tyrosine kinase 2)
- PTK2B (protein tyrosine kinase 2 beta)
- RRP8 (ribosomal RNA processing 8)
- SDHAF3 (succinate dehydrogenase complex assembly factor 3)
- SLC27A3 (solute carrier family 27 member 3)
- SMNDC1 (survival motor neuron domain containing 1)
- SNCA (synuclein alpha)
- STK10 (serine/threonine kinase 10)
- SYNGR3 (synaptogyrin 3)
- TIPARP (TCDD inducible poly(ADP-ribose) polymerase)
- TRIM13 (tripartite motif containing 13)
- UBE2J1 (ubiquitin conjugating enzyme E2 J1)
- UBQLN2 (ubiquilin 2)
- USP14 (ubiquitin specific peptidase 14)
- ZNF821 (zinc finger protein 821)
- ZNF83 (zinc finger protein 83)
- ZNF862 (zinc finger protein 862)

Down-regulated or lower (61):
- ABCC3 (ATP binding cassette subfamily C member 3)
- ACTB (actin beta)
- ADAM17 (ADAM metallopeptidase domain 17)
- ALDH3B1 (aldehyde dehydrogenase 3 family member B1)
- AMD1 (adenosylmethionine decarboxylase 1)
- APOOL (apolipoprotein O like)
- ARID3B (AT-rich interaction domain 3B)
- ARID4B (AT-rich interaction domain 4B)
- ASB8 (ankyrin repeat and SOCS box containing 8)
- ATF6 (activating transcription factor 6)
- ATRX (ATRX chromatin remodeler)
- BRF2 (BRF2 general transcription factor IIIB subunit)
- CCR1 (C-C motif chemokine receptor 1)
- CD55 (CD55 molecule (Cromer blood group))
- CDC14B (cell division cycle 14B)
- CDC42EP1 (CDC42 effector protein 1)
- CDKN1C (cyclin dependent kinase inhibitor 1C)
- CES3 (carboxylesterase 3)
- CLCNKB (chloride voltage-gated channel Kb)
- CLN5 (CLN5 lysosomal BMP synthase)
- CLOCK (clock circadian regulator)
- CLSTN3 (calsyntenin 3)
- COL10A1 (collagen type X alpha 1 chain)
- CTR9 (CTR9 component of Paf1/RNA polymerase II complex)
- CXCL2 (C-X-C motif chemokine ligand 2)
- DDX60 (DExD/H-box helicase 60)
- DNAJA2 (DnaJ heat shock protein family (Hsp40) member A2)
- DSN1 (DSN1 component of MIS12 kinetochore complex)
- DUSP3 (dual specificity phosphatase 3)
- DUSP4 (dual specificity phosphatase 4)
- DUSP7 (dual specificity phosphatase 7)
- FCAR (Fc alpha receptor)
- FEZ2 (fasciculation and elongation protein zeta 2)
- FOLH1 (folate hydrolase 1)
- GFI1B (growth factor independent 1B transcriptional repressor)
- GGCX (gamma-glutamyl carboxylase)
- GNA14 (G protein subunit alpha 14)
- GOSR1 (golgi SNAP receptor complex member 1)
- GPX7 (glutathione peroxidase 7)
- HYOU1 (hypoxia up-regulated 1)
- INHBE (inhibin subunit beta E)
- INSIG1 (insulin induced gene 1)
- KIR3DL1 (killer cell immunoglobulin like receptor, three Ig domains and long cytoplasmic tail 1)
- LAGE3 (L antigen family member 3)
- LARP1 (La ribonucleoprotein 1, translational regulator)
- MAPK9 (mitogen-activated protein kinase 9)
- NET1 (neuroepithelial cell transforming 1)
- NRG1 (neuregulin 1)
- PAK4 (p21 (RAC1) activated kinase 4)
- PDE4DIP (phosphodiesterase 4D interacting protein)
- PODNL1 (podocan like 1)
- PTPRF (protein tyrosine phosphatase receptor type F)
- RETREG2 (reticulophagy regulator family member 2)
- RHOV (ras homolog family member V)
- SHC1 (SHC adaptor protein 1)
- SPICE1 (spindle and centriole associated protein 1)
- TM9SF3 (transmembrane 9 superfamily member 3)
- TRAM2 (translocation associated membrane protein 2)
- WIPF2 (WAS/WASL interacting protein family member 2)
- ZNF783 (zinc finger protein 783)
- ZNHIT2 (zinc finger HIT-type containing 2)
